Set: CHRNA3
Species: Homo sapiens
Database: Harmonizome dataset CM4AI KOLF21J CRISPRi Gene Perturbation Atlas
Description: cholinergic receptor, nicotinic, alpha 3 (neuronal). This locus encodes a member of the nicotinic acetylcholine receptor family of proteins. Members of this family of proteins form pentameric complexes comprised of both alpha and beta subunits. This locus encodes an alpha-type subunit, as it contains characteristic adjacent cysteine residues. The encoded protein is a ligand-gated ion channel that likely plays a role in neurotransmission. Polymorphisms in this gene have been associated with an increased risk of smoking initiation and an increased susceptibility to lung cancer. Alternatively spliced transcript variants have been described. [provided by RefSeq, Nov 2009] (NCBI Entrez Gene Database, 1136)
Set type: gene perturbation
Association: gene-gene perturbation associations by differential expression of gene A following perturbation of gene B
Measurement: gene expression by RNA-seq

Increased expression (196):
OR14A2 BIN2 DCAF12L2 SPINK6 EFCAB3 PEAR1 ADRA1D DYNLRB2 MIA C1QL3 GPR83 CFAP73 FAM151A STAP1 SPOCK2 PAX5 OLFM4 SULT1A4 OR2J2 CXorf65 HGD AWAT1 CELF3 ADGRE1 CDH5
LRRD1 TUBB8 TLX2 TNFSF18 TRPC5OS CORO6 BFSP2 HBM COL15A1 GMNC SYCE3 OCSTAMP TTLL8 ACTL7A TMEM217 EDDM3A ZNF556 ANKRD34A REN ARSI GPR21 ITIH2 FAM187B PROX2 TMPRSS4
C20orf202 FMO3 FIMP1 SPRR2A STX11 VN1R2 CAPN9 ST6GALNAC1 GBP6 CES4A NECTIN4 MAJIN LHFPL7 AKAIN1 SPMAP1 TREX2 CSAG3 RAET1E DNAI2 COX7A1 ACOT1 PCDHA3 DMP1 VIT TNFRSF17
ANXA10 NR1I3 HAPLN2 SH3TC2 CREB3L3 C7 ABHD15 ZNF688 LTK OR9H1 PLA2G4D NIPAL4 WFDC1 UGT2B17 KLF2 CXCR1 AQP9 ADGRA1 GPR12 GRIN1 TMEM132D FBXO39 HSPB2 PDCD1 GABRR1
FIBIN CCDC27 MB SPATA12 POU4F3 SLC38A8 ATP10B CPA1 ARL13A PABPN1L TTC16 ZFP92 FBXO40 PCDHGA4 TTC9B NTSR2 EPO OXER1 OR52I2 GPR17 NKPD1 HEPACAM MSLN CLUL1 TRPM8
ACKR2 GPRC5A STMND1 FGL2 G6PC2 OR4E2 CLEC2B STEAP4 PRSS21 TMEM132C ANKRD33 AZIN2 ATP6V0A4 DGAT1 NTAQ1 SMYD4 PDE2A HPRT1 CCDC17 FADD PLCXD3 ATP8B4 MMD2 YBEY TLCD4
NSRP1 PTBP2 ZNFX1 TBC1D5 RAB14 SSBP2 RPF1 RESF1 SERPINB6 LURAP1L AKR7A3 HIC1 PABPN1 RGS19 ZNF418 FAM177A1 BTRC TMEM238L SLC46A2 PLEKHG4B NAT1 EDN1 NTSR1 MFSD6L CCDC38
MSH2 TSPAN5 FBXO11 DEPDC5 CALML4 H3C7 ORAI2 ARMCX1 CHMP2B CDKAL1 ANAPC1 FARP1 ELMO1 HAVCR2 SLC6A6 SOCS3 PLEKHG1 DDAH2 DERL3 NDUFB4 CEP128

Decreased expression (89):
RIPPLY2, ACKR3, ETV7, MID2, SAXO1, CATSPER4, S1PR1, PGBD4, KCNJ10, C9orf43, SMIM36, DEPP1, TRIM73, RASSF6, HOGA1, NSG2, NFE2, IL18BP, SLC34A2, SYTL5, MUCL3, PAX7, SPAM1, LGSN, SAMD11,
ASB5, CFAP65, FKBP6, AXDND1, TMIE, LBHD1, GJA9, ABCC9, TMEM190, COL11A2, INSM1, FAM209B, LYPD5, MEPE, NUDT8, SAFB, LRRC45, UBA2, TESK1, IL17RC, PTCHD1, NADSYN1, ACE, ABCB4, PRTFDC1,
TLCD3A, NIF3L1, TMEM79, KIAA0513, RIMS4, RBM41, DRC10, H2BC17, SLC39A11, AP4B1, DDIT3, ADAP2, TULP2, TIMM29, PLIN5, PSEN1, SMARCA5, CHST6, SPOCD1, TRPV2, BOK, MYL5, DTD2, ACTN3, CPVL,
BECN1, RCC1, CAPZA2, ARB2A, HSF1, CAMLG, ELMOD1, DUOX1, FAM13C, LRRC8D, C2orf68, ZNF704, OST4, NUDC
